YY1 (DataSet_03_386)
Homo sapiens, KnockTF

Method: differential expression after knockdown or knockout of a transcription factor or cofactor; direction is not given

Most changed genes, in the source's order (500):
COL13A1, DSCR9, FXYD2, MCCD1, H4C2, LRRC8E, TNFSF13B, ASPN, BACE2, YWHAH-AS1, MXRA5, RYR2, ZNF501, PLEKHA5, BARHL1, ST6GAL1, TBX15, UGT8, SLC67A1-AS, PGF, APOL1, BCL2L14, DSP, MST1P2, SLC11A1,
ZNF28, ECT2L, HECW1, BST2, APOBEC4, APOC1, CFD, CSF3, PRDM12, SH3GL2, SOCS1, TIGIT, LRIT3, NOTUM, APCDD1L, COL4A3, USH2A, OR10K1, BEST4, DHX58, GNRHR, KCNK2, KLHL34, PAWR, POTEC,
PRAP1, RSPH1, SH2D3A, SHISA7, VIPR1, VWF, ATP8B3, GP6, SH3TC1, GOLGA8IP, MITF, NIPAL1, PTPN6, RAG1, MAP3K8, SYCP2, HYDIN, YBX2, CDK3, HLA-DOB, OTUD7A, MGAT4C, CP, SCUBE1, ASB9,
BFSP1, DEF6, ENPP3, GIPC3, GPD1, H2BC13, ITGB2, KCNT1, KIF26A, MYO3B, NEBL, RHBDF2, RNF152, RRH, SGCG, SLC22A1, GABRP, CCBE1, DAND5, PACRG, RBKS, SYCE1L, CA3, DYSF, GRM1,
LDHAL6B, OMD, SULT2B1, ANP32E, TCP10L, P2RX2, GRM3, H4C5, PDZK1, OR52A1, DLEC1, PPAN-P2RY11, MYH6, AMBP, AZGP1, B3GNT8, CASS4, ODAD1, CCR9, CD5, CHGA, COL4A4, CTHRC1, DDO, DEPDC4,
EPHA8, FBXO2, FOXD4L1, GIMAP2, GULP1, KCNK7, KCNS2, MARVELD2, MET, OSCAR, PLK2, PTGER1, RAB27B, STX19, TMEM45B, TNFRSF8, TWIST2, USHBP1, CCN6, CACNA1E, FGF5, VASP, HSPB6, EPPK1, NAP1L3,
PCDHA13, SPOCD1, B3GALT5, ALDOC, MX1, AHR, RRN3P2, TAC4, NDUFB3, FAM186A, GPR143, HCG27, OGFRL1, S100A3, TMIE, MAP9, NR1I3, ISM2, DNAAF8, DPY30, RNASE4, EIF3CL, ADAM8, ALG1L2, BASP1,
DMBT1, ELAVL2, EPHA5, ERC2, MYCNOS, OR2M3, PLEKHN1, PRCD, PSPN, RPGRIP1, RTL1, ACBD5, PCYOX1, IDI2, TBR1, TMEM43, TULP3, CHRNA9, MAGEE1, DOK3, LIPT2, LRRC26, MYBPHL, NPPA, SNORA71C,
TMEM119, CORO2A, DUSP2, BOLA2B, GPAT2, CCN3, PHYHIP, OXER1, FSD2, UNC13D, REP15, FLT3LG, NALF2, KLRK1, PILRA, PRRT1, MBNL3, RPPH1, MBOAT4, MMP23B, SYT5, TAS2R5, ZFP92, NRG4, APLN,
CHST5, SLC16A6, CAPN3, IL10RB, CD72, RGPD8, CDKN2D, SUPT3H, PYCARD, CHAF1B, RNF32, STXBP5L, GRM2, BICC1, GPR83, AKR1B10, C3, APRG1, CACNA2D4, CD274, CLEC3B, DQX1, EFEMP1, EPB41L3, EXOC3L2,
FAM43B, CIBAR2, FHIT, FITM1, FZD9, GOLGA7B, HHATL, HHIPL2, IKZF2, IL23A, KITLG, KY, LENEP, LHB, LRRC70, LSP1, MIR548I1, MOCOS, MPP4, MRGPRF, MYH14, NCF2, NPPC, P2RY14, PIP5K1B,
PSG5, SFN, SFRP1, SLC17A9, SNORA5C, SP7, ST14, SYN2, SYTL4, TAS2R13, TEDDM1, TIE1, TMEM163, TNFRSF10C, TOX2, TPH2, VANGL1, VWA3B, WNT6, WNT9B, ZNF702P, FTH1P3, KCND1, POU5F2, GPR88,
SMCR5, SCN3B, CYP2W1, PAIP2B, C1orf54, GRIP2, CD207, LAMC2, NSL1, CCNE2, NUCKS1, SLC3A1, HES7, WFDC1, CCDC122, YPEL2, ARL9, TRAF1, ATG10, GALNT5, NPC1L1, HLA-B, OSTM1, FAIM, KCNN1,
KLF5, NLRC4, C16orf86, SLITRK3, KLHDC9, CCNB3, FBXO39, FBXW12, GALR3, HS6ST2, MAP3K5, MYO15A, RUNDC3B, VSNL1, SCARNA12, FITM2, CHRFAM7A, TYW3, AKAP3, GINS3, LYL1, ARGFXP2, TLL2, KIRREL3, VAPA,
NMT2, ROCK1, STC2, ZSWIM3, ACRV1, COX7A1, TACR2, GCHFR, RAD54L, FAM90A1, PCDHGA3, TMEM117, COL3A1, TMEM71, ABCA1, ARHGAP18, G0S2, USP39, TEX21P, RAP1A, CLDN5, CSF1R, DNAH2, IGFALS, JPH1,
KRT19, PLXDC1, PRSS8, SEMA3G, SNORA55, TMEM176B, VAMP8, SCIN, OR2L2, MTDH, MYBL1, RNF39, TMTC3, POLR1G, ARG2, TRIM74, GP1BA, SOSTDC1, COL6A3, SH3D19, SACK1E, CDH23, KCNMA1, VWA5B2, BTBD8,
PLAUR, TCAP, ZNG1F, TIMP3, ADSS1, CENPH, PODNL1, NCEH1, MAP3K9, APOBEC2, CLIC2, HSPB7, PTGDS, TNFAIP3, ZCCHC12, KBTBD3, C4orf36, ELL3, WDR76, H2BW2, LRRC7, TLE6, NT5E, COL8A1, ZNF157,
CYP3A5, BTBD18, DTWD2, EMBP1, RBM44, MXD1, DHFR, PPID, C3orf52, MAK, ASPRV1, CHRM5, CLGN, CYP19A1, EDAR, F2RL2, FGF13, HRC, ITGB1BP2, KREMEN2, LRRN3, MOXD1, PRKCH, RIBC1, RXFP4,
SHBG, STAB1, SUMO4, TMEM88, VDR, ZNF860, ZBTB7C, WWC2, TM6SF2, PRDM1, TPP1, MAMSTR, SAMD15, SUCLA2, PLEKHG4B, TGM1, FOXD4L4, CZIB, DLX2, PATL2, KCNJ13, KLHDC1, CIDEB, FBXO25, DNAJC25-GNG10,
SPATA21, TGFBR2, SLC24A1, CCDC30, HPDL, POU5F1P3, ZNF296, ARID3A, PCDHA9, NRGN, ESPN, SLC8A1, STIL, ACTG2, CACNA1C, DNAJC12, EPX, FAM167B, HIGD1B, MAP7D2, PPP2R3A, RBFOX3, ROBO4, SEMA4A, TMC5
